GPATCH2L
Homo sapiens, Harmonizome dataset CM4AI KOLF21J CRISPRi Gene Perturbation Atlas

G patch domain containing 2-like.  (NCBI Entrez Gene Database, 55668)

Set type: gene perturbation
Association: gene-gene perturbation associations by differential expression of gene A following perturbation of gene B
Measurement: gene expression by RNA-seq

Increased expression (185):
CLCNKA, DPP7, PCDHGB3, MUC1, CX3CL1, NANOS3, MR1, RXFP1, SKAP1, DCAF12L2, ZNF257, SEMA3B, KCNH4, MC1R, TAS2R30, ULBP3, LDHAL6A, MYBPC1, TEKTIP1, FAM151A, TERB1, ACSS1, PLD6, FOXJ1, PDE11A,
NECAB1, HCRTR2, DNAJC5G, C11orf87, ADGB, LDHD, FAM90A26, RGS9BP, C4orf17, IRF8, TEX101, C8orf48, GPR26, SKOR2, TNFSF15, OR2AG2, KCNJ1, HORMAD2, HORMAD1, HES4, PCDHB9, PTH2, C6orf58, TUBB8, CABP4,
EGFL6, SERPINA10, IZUMO3, FABP2, ENPP3, ITK, SLC25A2, ACSL4, FMO2, CXCL13, GPX5, ST6GALNAC2, RAG2, OTOF, GGTA1, LOC112694756, NSG2, BNIP5, PPIAL4H, FLACC1, SLC49A3, PHETA2, PPDPFL, SAG, RAB36,
TSPAN1, SCN10A, CD79A, OR2AT4, OVOL3, MYH13, MYH15, RNF113B, C1QL3, TCF24, RBM44, ADPRH, ARHGAP15, GDF3, CCDC42, LAMA4, UGT2B7, LY6K, TMT1B, GRAPL, PMP2, CCL27, GAGE10, DNAJB13, RAD21L1,
POF1B, TESPA1, BTNL3, ESAM, GNG8, DMTN, BCAS4, OR14A16, CYP2C19, ZNF536, FADS6, SUN3, STMND1, ECM1, HSPA1L, TPGS1, NT5DC4, CDH17, VAV1, PSG9, CDH26, LOXHD1, KCNA1, ARHGAP40, ITGA11,
PPP1R14D, MUC13, C16orf78, CBX7, GABRR1, FAM209A, SNAPC3, C22orf42, APBB1IP, AGXT2, EVI2A, SLC28A1, ARSI, NR4A2, FAM161B, SMCO1, OR5A1, WFDC13, OTX1, MICU1, ASCL2, GSTT2, SPX, ZAP70, GADL1,
TIMM9, C16orf86, MAGED4, RNF8, MPL, CEP55, MYO1G, NLRP3, POPDC2, CCDC166, TMEM150B, SDSL, TGM6, PTK6, TTC36, FCAR, MAGEA10, GREM2, ACAP2, AHSG, ANXA8, PEX10, ARK2N, AIFM2, C1orf226,
CBFA2T2, LUZP2, EXOC2, KPNA1, DNAJB7, ARHGAP27, KCNAB1, ANGPT4, PLEC, NEK8

Decreased expression (83):
JUN, NMI, DSCAML1, AJAP1, TBPL1, DCAF12L1, CCL28, NDUFS6, LIMS2, ZNF615, HEMK1, TFAM, DENND5A, CHD8, NPTX2, ARHGEF26, PKDCC, CAMK4, MASTL, CD37, ZNF184, GPATCH2L, GDI2, PYY, LGALS1,
IFT46, H2BC26, KBTBD8, ARNT2, TRNP1, GTF2F1, PHLDA3, SMNDC1, MARCKS, MATN1, MYCBP, UBXN7, GABRA2, SOX12, AANAT, SPESP1, NOXO1, SLC46A3, ASF1A, LEF1, CPNE5, GINS2, NUCB1, ZNF99, KLHL34,
BCO2, FOLR1, GC, CYTH1, ADAM11, C17orf78, SP140L, ITLN2, SLC24A5, ALDH1L1, TTC22, KCNA3, GAB3, CXCR2, PCDHA13, CCR10, PRSS27, WDR5B, SLITRK3, CPB2, LGR5, TMC3, ARHGEF25, TIE1, ZNF765,
CABIN1, FGF4, PAQR9, ZXDC, SMIM10L2A, WASHC1, ADAMTSL4, PPP2CB
